Gene set: SARS-CoV MA15_Day1-PFU-10^5_None_GSE50000
Species: Homo sapiens
Database: Harmonizome dataset GEO Signatures of Differentially Expressed Genes for Viral Infections
Study: GSE50000
Link: http://www.ncbi.nlm.nih.gov/geo/query/acc.cgi?acc=GSE50000
Set type: virus perturbation
Association: gene-virus associations by differential expression of gene following viral infection
Measurement: gene expression by microarray

Increased expression (300):
TMEM184A SLC17A6 NFKBIA CWF19L2 FXYD5 THRAP3 AFMID SALL3 LCT TJAP1 GRID2 IL22 SRSF2 SNX5 GLS RORB SLC30A10 POLR3C TRIM6 SLC26A7 FOSL2 SUGP2 DMRTA1 SLC9A8 EIF4ENIF1
TAL2 TPTE2 FDX2 IGSF9 TNFRSF1A TPH1 NPHS1 SRP72 LRP1B OCIAD1 MRPL52 LRFN2 PPP6R1 CUZD1 FGF8 ARNT2 NTM SLC6A17 ATG3 SLC5A9 CA10 IZUMO1R DDX3X STAT5A SOX30
AQP9 SMARCA4 HEATR1 GEMIN5 TUBB6 ADGRB3 PIF1 CD44 EFR3A DICER1 FOXD4 CHRNB2 STARD3 ZNF778 CAMK1D POLR1F PLA2G2F MED13 GORASP2 EIF2A GFPT2 ELK4 UNCX NFAM1 C6orf47
DISC1 ZNF585A PKP3 DUSP15 CCL1 APOA1 ZNF143 ROR2 ABCC12 SLC25A46 ALPI GRIK3 CYLD PDE12 PTPN7 SATB2 ELL ARPP21 C16orf86 IPO4 STMN4 DHRS9 CTNNA3 ANKRD23 ARID5B
RFX6 TRIO OR2T4 DLST SMTNL1 KRI1 NUMA1 RPS12 AGRN RAB37 KBTBD12 S100A4 ADGRD1 TSHR SH2D4B GPR152 BTG3 STK26 POU3F3 KLK5 CSMD1 NT5C1B SRSF6 IL34 OR5K1
GADD45B PLEKHH1 SLC24A1 UBE2J2 SLC32A1 MAP3K8 METAP2 PTBP1 HSF5 SCYL3 GRK1 PIK3C2B AMIGO1 ELAVL3 DDX1 TMEM132B PAX1 DOCK3 PTPN18 LTA EN1 NACC1 USP50 SEH1L PLCZ1
SMAP2 COL13A1 C6orf163 MPO SLC13A3 CHRNA5 PDLIM7 CD300LB NKX2-6 SNX30 OR51B4 ANKRD42 PCDH10 TERB2 OR3A1 TAGLN3 DGKI DSCAML1 CAVIN3 EHD1 TBC1D17 DGKD QTMAN COQ2 SLC9A7
ZNF217 LMNA C16orf90 LPAR1 FTH1 B9D2 EMILIN2 RTP4 NSUN5 VMP1 LDOC1 FSIP2 UBQLNL C9 REG4 DDX54 OR10A2 TRIM5 WDR19 ADAM21 CCND3 PDE4C ZNF750 FIGLA DIPK1C
CD4 PDE11A EML5 NUP42 FNDC3B ALDOB AGAP2 RPS20 EIF5 SUSD1 ATRIP PTGER4 FAM89A CNIH2 ZNRD2 F13A1 GADD45G CTU2 CYP19A1 ZNF507 GPAM SLC22A7 ALKBH1 ST3GAL4 RHOV
NUBP1 ANTXRL AEN CARTPT AMY2B MYBPH THOC1 C14orf39 RNPS1 ZC3HAV1 COL20A1 PARP9 ZIC5 CCT6B DNAJC5 UTF1 SIRPA NSA2 CACNA1G CHKA CZIB GPATCH3 LIPE REXO1 FLACC1
DUS4L TMC3 DSCAM SNAI3 UCN2 GABRG1 ARHGAP9 EIF4H ZNFX1 C5orf52 GAN HACD2 RBMS1 SLC18A3 MYOCD SERPINB4 BIRC3 ST18 SRP54 SLC22A13 LIN28B ZC3H4 SLC16A6 TRIM56 ANO6
RALGPS1 ALKBH3 TRIML1 PPM1J IRF9 CATSPERB APEX1 CATSPERQ CALB1 IQCJ GPR132 TTR GIPR MMP1 ATP4A RASSF6 SACK1G SNTB1 TACR2 HTR7 ARPC1B RASGRP4 LSAMP MAP3K5 MRPL33

Decreased expression (300):
UBN1 TPRKB TRIAP1 G2E3 LDAH MPI RTTN PDXDC1 TSSC4 LRRC40 SLC36A1 ATP5PF CAMLG ZFPM2 STARD3NL OSGIN2 H2AZ1 STX2 JTB CENPO ARPC1A ZNF12 KIAA0825 CLPB NPAT
NDUFA5 WNT2B RAB40B NR2C1 CCDC77 AGPAT5 PHF14 SLC35B4 DPP3 DGKQ MTFR1 TMEM201 WIPI2 DUSP19 UBAC2 TRIP4 NAT8 PRPF18 ALG11 CAMTA1 NT5M RANBP17 MARCHF8 STRN NUBPL
CENPC CSPP1 C19orf53 PABPC4L LYPD1 SEC62 LRP2BP TOM1L2 NCBP3 TMEM62 UPF3A SERTAD4 GOLPH3L SLF1 ING2 SRRD POP4 MRPL43 TRAK2 SMC2 TMEM231 FPGT POLK PHKA1 VPS18
RNF8 H2BC12 NPC1 ZIK1 KDM5B PDGFRL TMIGD1 DDX46 TEX9 MAPRE1 ATG4B MACO1 POLR3G YPEL1 PPP2R2B SMU1 LEPROT OR2Z1 C11orf87 OR52E8 DEF8 H2BC15 PPIL4 SPOCK1 RBP2
SLC16A7 CTBP2 ATP6V1F PHC1 UBXN2B NOX4 BNC1 ZNF212 H2AC20 ABHD6 TCTN3 RTRAF MOSMO AP2A2 TMX4 ARMC2 NAGLU UBE2S CHURC1 SLC25A40 H2AX EXOSC4 UBL4A PAM RCC1
NALCN TOMM22 CERT1 SSTR1 CDC25C EPHB3 HEXB BMPR1B CNIH4 OTC ALMS1 FBXW8 IYD KRT78 JRKL SLC35C1 CIAO1 ZKSCAN2 VPS53 SYTL4 BDH2 TRADD MRPS9 AP3B2 HEPH
TOM1L1 TRIM66 POFUT3 HP1BP3 ERI2 ZNF354A ARHGAP29 PPIB STX17 ZNF768 ADAM10 OR2AG1 RNF103 HINT3 NUF2 RSRC1 RNASEH2B CDK7 POLR2I VKORC1L1 TTBK2 NUDCD3 AURKAIP1 OR5B3 REX1BD
WWOX CNOT1 YIPF6 SHROOM4 TSLIG1 C9orf40 MANSC1 CNPY1 LOC81691 ATP5MG COMMD3-BMI1 NCAPD3 ASTN2 DNA2 DEAF1 BANF1 CCDC73 ZNF367 STK35 HEXD RINT1 ADGRV1 TUBE1 ADAMTS19 MINAR2
CYP2J2 MED18 APIP OLAH ZNF565 CNTLN MSGN1 ZNF326 PPAT LRRC52 ADCY1 CAPN6 SEPTIN3 KDM4A RANBP10 ITFG1 CDC5L DIP2B SLC25A24 FBXW9 MARCHF2 COMMD8 PRKD3 MGAT5 NID2
CPN1 GLCE CD59 TKT CCDC127 ARHGEF10 ZNF282 TTC21B PCID2 CAPN9 ODF2 SGPP1 MFAP3 SBF2 SLBP LSM3 PIP4K2C GPR160 RB1CC1 TXLNG RENBP SENP8 CDAN1 PON2 KLHDC10
PLPP6 SUV39H1 EFNA2 CLASP2 SFT2D2 TOB1 GLDN ATF2 RGS2 ANKRA2 RETREG3 ORC2 MRPL44 MXD3 ZIC3 CNOT9 AP2S1 PPP2R5E SUMO1 CYP3A5 EXOC4 NRCAM DSEL ALKBH2 CACNA1B
ABLIM3 KIF20B TMEM229A CCDC126 POLH ZBTB33 PPIG PRR11 BAMBI KLHL36 EIF4B ABHD13 GAA BET1L SLC35D3 MIS12 FAM234B ASF1A ANLN EPS15L1 PLK4 CAND1 SAAL1 ZDHHC24 ERI3
